Set: CPC005 MCF7 6H-haloperidol-10.0
Species: Homo sapiens
Database: Enrichr library LINCS L1000 Chem Pert
Set type: genes differentially expressed after treatment with a drug or compound
Resource: https://clue.io/

Up-regulated or higher (12):
- ACO2 (aconitase 2)
- ATP6V1E1 (ATPase H+ transporting V1 subunit E1)
- CLCNKB (chloride voltage-gated channel Kb)
- CYP1A2 (cytochrome P450 family 1 subfamily A member 2)
- DCAF11 (DDB1 and CUL4 associated factor 11)
- DDX18 (DEAD-box helicase 18)
- IL16 (interleukin 16)
- INO80B (INO80 complex subunit B)
- OXA1L (OXA1L mitochondrial inner membrane insertase)
- PIGF (phosphatidylinositol glycan anchor biosynthesis class F)
- TAX1BP1 (Tax1 binding protein 1)
- TCP11L1 (t-complex 11 like 1)

Down-regulated or lower (16):
ATP2B2, CD81, DNPH1, DPY19L2P2, FXR1, PLXDC1, PLXNA1, REX1BD, RFX1, RPL18, SIKE1, SLC22A1, SLC30A10, SLC3A2, SSTR3, TIMELESS
